# BRD-K95921201_-666_A375_6.0_h_10.0_um

Organism: Homo sapiens
Source: Harmonizome dataset LINCS L1000 CMAP Signatures of Differentially Expressed Genes for Small Molecules
Set type: small molecule perturbation
Association: gene-small molecule associations by differential expression of gene following small molecule perturbation
Measurement: gene expression by L1000 assay

Increased expression (25):
1060P11.3, CDKN1A, CDKN1C, CFB, CHAC1, CLDN3, COL9A3, CTH, DDIT4, ETV1, GDF15, HERPUD1, HMOX1, HSPA1A, HSPA2, HSPA6, INSIG1, MAP7, MSMO1, NID2, QPRT, RHOBTB3, SCD, SGK1, SLC5A3

Decreased expression (26):
ALOX5AP, ANXA1, CD9, CNN3, COL3A1, COL4A5, COL5A2, CRYAB, CTSZ, DKK1, KRT13, KRT4, KRT5, MMP9, PLPBP, PTN, RRS1, S100A2, S100A8, S100A9, SELENOP, SLC35F2, SPDEF, SRC, STON1,
TMEM14A
